Organism: Homo sapiens
Source: Enrichr library LINCS L1000 Chem Pert
Set type: genes differentially expressed after treatment with a drug or compound
Resource: https://clue.io/

Up-regulated or higher (100):
ACAT2, ACLY, ADIPOR2, AKR1C1, AKR1C2, AKR1C3, ALDOC, ANXA4, C14orf132, C3, CAPN1, CAT, CCNG2, CD24, CD9, CDH1, CETN2, CFB, CHGB, CRIP1, CTSA, CYP51A1, DHCR24, DHCR7, EBP,
EIF4B, EPAS1, EPHX1, ERG28, FDFT1, FDPS, FGA, FGB, FGG, FOXO4, GLS, GPNMB, GPX3, GPX4, GRN, GSN, H2BC5, HERPUD1, HMGCR, HMGCS1, HMOX1, HSD17B7, IDH1, IDI1, IGBP1,
INSIG1, INSM1, JUP, KLHL24, KRT5, LAMP2, LDLR, LDOC1, LGALS3, LSS, MFAP5, MSMO1, MUC1, NEAT1, NPIPA1, NSDHL, NUPR1, PCP4, PHYH, PIK3R3, PNRC1, PPL, QPRT, RDH11, RPS4Y1,
S100A14, SAT1, SC5D, SCD, SCNN1A, SELENOP, SERPINA1, SERPINA3, SERPINF1, SFN, SGK1, SPINK1, SPINT2, SQLE, SREBF2, SYNE2, TM7SF2, TMEM97, TP53I3, TPP1, TSC22D3, UGDH, VTCN1, XBP1, ZNF91

Down-regulated or lower (77):
- ADORA2B (adenosine A2b receptor)
- ADRB2 (adrenoceptor beta 2)
- AIM2 (absent in melanoma 2)
- AKAP12 (A-kinase anchoring protein 12)
- ALDH1A3 (aldehyde dehydrogenase 1 family member A3)
- ANP32E (acidic nuclear phosphoprotein 32 family member E)
- ARL4C (ARF like GTPase 4C)
- ASF1B (anti-silencing function 1B histone chaperone)
- BARD1 (BRCA1 associated RING domain 1)
- BOP1 (BOP1 ribosomal biogenesis factor)
- CCN1 (cellular communication network factor 1)
- CCNA2 (cyclin A2)
- CCND1 (cyclin D1)
- CCNE2 (cyclin E2)
- CCNF (cyclin F)
- CDC25A (cell division cycle 25A)
- CDC6 (cell division cycle 6)
- CDK1 (cyclin dependent kinase 1)
- CXCL1 (C-X-C motif chemokine ligand 1)
- DNAJC9 (DnaJ heat shock protein family (Hsp40) member C9)
- DTL (denticleless E3 ubiquitin protein ligase adapter)
- DUSP4 (dual specificity phosphatase 4)
- DUSP6 (dual specificity phosphatase 6)
- EPHA2 (EPH receptor A2)
- ETV5 (ETS variant transcription factor 5)
- EZH2 (enhancer of zeste 2 polycomb repressive complex 2 subunit)
- FABP7 (fatty acid binding protein 7)
- FBXO11 (F-box protein 11)
- FEN1 (flap structure-specific endonuclease 1)
- FOSL1 (FOS like 1, AP-1 transcription factor subunit)
- GAL (galanin and GMAP prepropeptide)
- GBP1 (guanylate binding protein 1)
- GINS2 (GINS complex subunit 2)
- GLIPR1 (GLI pathogenesis related 1)
- GPRC5A (G protein-coupled receptor class C group 5 member A)
- HBEGF (heparin binding EGF like growth factor)
- HOPX (HOP homeobox)
- HSPH1 (heat shock protein family H (Hsp110) member 1)
- IER3 (immediate early response 3)
- IFI16 (interferon gamma inducible protein 16)
- IGFBP3 (insulin like growth factor binding protein 3)
- IL32 (interleukin 32)
- LIF (LIF interleukin 6 family cytokine)
- MCM10 (minichromosome maintenance 10 replication initiation factor)
- MCM3 (minichromosome maintenance complex component 3)
- MCM4 (minichromosome maintenance complex component 4)
- MCM5 (minichromosome maintenance complex component 5)
- MCM7 (minichromosome maintenance complex component 7)
- MELK (maternal embryonic leucine zipper kinase)
- MICU2 (mitochondrial calcium uptake 2)
- MYC (MYC proto-oncogene, bHLH transcription factor)
- NCAPH (non-SMC condensin I complex subunit H)
- NES (nestin)
- NETO2 (neuropilin and tolloid like 2)
- NIBAN1 (niban apoptosis regulator 1)
- NOLC1 (nucleolar and coiled-body phosphoprotein 1)
- PHLDA2 (pleckstrin homology like domain family A member 2)
- PLAT (plasminogen activator, tissue type)
- POLE2 (DNA polymerase epsilon 2, accessory subunit)
- POLR3K (RNA polymerase III subunit K)
- RCAN1 (regulator of calcineurin 1)
- RFC2 (replication factor C subunit 2)
- RFC3 (replication factor C subunit 3)
- RRM1 (ribonucleotide reductase catalytic subunit M1)
- RRM2 (ribonucleotide reductase regulatory subunit M2)
- SATB2 (SATB homeobox 2)
- SERPINB5 (serpin family B member 5)
- SLC16A1 (solute carrier family 16 member 1)
- SPRY2 (sprouty RTK signaling antagonist 2)
- SYNM (synemin)
- TGFBI (transforming growth factor beta induced)
- TMEM158 (transmembrane protein 158)
- TSPAN5 (tetraspanin 5)
- USP1 (ubiquitin specific peptidase 1)
- VOPP1 (VOPP1 WW domain binding protein)
- WEE1 (WEE1 G2 checkpoint kinase)
- XIST (X inactive specific transcript)

Gene set: LJP006 HCC515 24H-lapatinib-10
